Gene set: CPC017 PHH 24H-flunisolide-10.0
Species: Homo sapiens
Database: Enrichr library LINCS L1000 Chem Pert
Set type: genes differentially expressed after treatment with a drug or compound
Resource: https://clue.io/

Up-regulated or higher (30):
- ACYP2 (acylphosphatase 2)
- AKR1C1 (aldo-keto reductase family 1 member C1)
- ATG12 (autophagy related 12)
- C6orf62 (chromosome 6 open reading frame 62)
- CALM1 (calmodulin 1)
- CCNF (cyclin F)
- CD55 (CD55 molecule (Cromer blood group))
- CD84 (CD84 molecule)
- CDC23 (cell division cycle 23)
- CRYZ (crystallin zeta)
- DLX5 (distal-less homeobox 5)
- DUSP1 (dual specificity phosphatase 1)
- DYRK1B (dual specificity tyrosine phosphorylation regulated kinase 1B)
- EPS8L2 (EPS8 signaling adaptor L2)
- FOXO3 (forkhead box O3)
- GLP2R (glucagon like peptide 2 receptor)
- HBS1L (HBS1 like translational GTPase)
- IKBKE (inhibitor of nuclear factor kappa B kinase subunit epsilon)
- NPM1 (nucleophosmin 1)
- POLR2K (RNA polymerase II, I and III subunit K)
- RAD51C (RAD51 paralog C)
- RETREG2 (reticulophagy regulator family member 2)
- SCP2 (sterol carrier protein 2)
- SKIC8 (SKI8 subunit of superkiller complex)
- SNX13 (sorting nexin 13)
- ZNF79 (zinc finger protein 79)
- ZNF821 (zinc finger protein 821)
- ZNF83 (zinc finger protein 83)
- ZNF862 (zinc finger protein 862)
- ZNF91 (zinc finger protein 91)

Down-regulated or lower (38):
CTNNAL1 RBKS KCNQ3 RREB1 BEX4 RPA1 DPF2 BLMH DICER1 CD24 BLOC1S1 CTBP2 PPP1R14B ATP6V1D NR0B2 HESX1 ARHGAP19 WASF3 CCKBR GNA11 KCNJ12 ARHGAP22 IGHM IL16 GAPDH
IL17RC LDLRAP1 RAB31 GMFB BCKDHB DYNC1LI1 NPEPL1 CTRB2 REEP4 TM4SF1 CXCR4 KCNQ1 SOX11
